CPC006 EFO27 6H-r406-10.0
Homo sapiens, Enrichr library LINCS L1000 Chem Pert

Set type: genes differentially expressed after treatment with a drug or compound
Resource: https://clue.io/

Up-regulated or higher (81):
KCNK10, INPP4A, ELK4, GFPT1, CLEC4A, ATP6AP2, MEAK7, DSP, MPP3, DNAH3, CH25H, FBXO9, COPS8, EID1, GPATCH3, GABBR2, DENR, KATNA1, FZD9, NPHP4, HIF3A, PAGR1, STAMBP, CD81, ARIH2,
CLOCK, ALDH9A1, EPB41L1, DYNLL1, PLA2G2E, IFT122, ABR, ISL1, IGF1R, CHML, CREB1, UBR7, AURKA, ITGBL1, NUS1P3, ATP6V0E1, PUS7L, BTF3P11, EP300, NRTN, IDH1, CEP97, CYP51A1, NRSN2, IFT74,
PYCR3, CCDC144A, ANKRD12, ARHGDIA, CD6, IDH2, NTRK2, JMJD6, TP53BP1, FAM135A, OXCT1, RECK, CCNC, CLDN18, DDX27, APOE, CASKIN2, ALDOA, ALDOC, CLN3, ERG28, SLCO5A1, NUP210, ADAP1, ADH5,
HUS1, EDEM1, TMEM97, DDB2, CGREF1, ARAP2

Down-regulated or lower (88):
- HMGCR (3-hydroxy-3-methylglutaryl-CoA reductase)
- SYDE1 (synapse defective Rho GTPase activating protein 1)
- ZSCAN12 (zinc finger and SCAN domain containing 12)
- KIAA0319L (KIAA0319 like)
- SMNDC1 (survival motor neuron domain containing 1)
- PAX8 (paired box 8)
- EHMT1 (euchromatic histone lysine methyltransferase 1)
- HNRNPAB (heterogeneous nuclear ribonucleoprotein A/B)
- C2 (complement C2)
- GYG2 (glycogenin 2)
- CRIPT (CXXC repeat containing interactor of PDZ3 domain)
- GMPPA (GDP-mannose pyrophosphorylase A)
- ZNF821 (zinc finger protein 821)
- CCL5 (C-C motif chemokine ligand 5)
- CDC40 (cell division cycle 40)
- GMFB (glia maturation factor beta)
- GP2 (glycoprotein 2)
- FGF5 (fibroblast growth factor 5)
- CNOT6 (CCR4-NOT transcription complex subunit 6)
- BHLHE40 (basic helix-loop-helix family member e40)
- ZNF83 (zinc finger protein 83)
- CAPN10 (calpain 10)
- ASMTL (acetylserotonin O-methyltransferase like)
- CASP6 (caspase 6)
- HTR3A (5-hydroxytryptamine receptor 3A)
- YJU2 (YJU2 splicing factor homolog)
- CACNG4 (calcium voltage-gated channel auxiliary subunit gamma 4)
- EPHX2 (epoxide hydrolase 2)
- DBH (dopamine beta-hydroxylase)
- GNA11 (G protein subunit alpha 11)
- LAMP5 (lysosome associated membrane protein 5)
- ATP2B3 (ATPase plasma membrane Ca2+ transporting 3)
- EIF2B3 (eukaryotic translation initiation factor 2B subunit gamma)
- ITGB2 (integrin subunit beta 2)
- ATN1 (atrophin 1)
- FMO2 (flavin containing dimethylaniline monoxygenase 2)
- ATP11A (ATPase phospholipid transporting 11A)
- SUB1 (SUB1 regulator of transcription)
- HOMER2 (homer scaffold protein 2)
- PCLAF (PCNA clamp associated factor)
- ACSBG1 (acyl-CoA synthetase bubblegum family member 1)
- ECPAS (Ecm29 proteasome adaptor and scaffold)
- BIN1 (bridging integrator 1)
- ZNF862 (zinc finger protein 862)
- ZSCAN16 (zinc finger and SCAN domain containing 16)
- AOX1 (aldehyde oxidase 1)
- LINC01565 (long independently transcribed non-coding RNA 1565)
- AMACR (alpha-methylacyl-CoA racemase)
- CACNG5 (calcium voltage-gated channel auxiliary subunit gamma 5)
- CCR9 (C-C motif chemokine receptor 9)
- CEP131 (centrosomal protein 131)
- SH3BP5 (SH3 domain binding protein 5)
- CLDN7 (claudin 7)
- HLA-DMA (major histocompatibility complex, class II, DM alpha)
- CITED2 (Cbp/p300 interacting transactivator with ED-rich tail 2)
- CHD8 (chromodomain helicase DNA binding protein 8)
- FPGS (folylpolyglutamate synthase)
- DHRS2 (dehydrogenase/reductase 2)
- CLTB (clathrin light chain B)
- JPT2 (Jupiter microtubule associated homolog 2)
- CHD7 (chromodomain helicase DNA binding protein 7)
- CYP4A11 (cytochrome P450 family 4 subfamily A member 11)
- UBQLN2 (ubiquilin 2)
- CTRB2 (chymotrypsinogen B2)
- ZYX (zyxin)
- ZZEF1 (zinc finger ZZ-type and EF-hand domain containing 1)
- ARHGEF2 (Rho/Rac guanine nucleotide exchange factor 2)
- ECEL1 (endothelin converting enzyme like 1)
- EZH2 (enhancer of zeste 2 polycomb repressive complex 2 subunit)
- TIPARP (TCDD inducible poly(ADP-ribose) polymerase)
- CARMIL1 (capping protein regulator and myosin 1 linker 1)
- EAF2 (ELL associated factor 2)
- DKFZP547G183
- CDK10 (cyclin dependent kinase 10)
- AKR1B1 (aldo-keto reductase family 1 member B)
- SPIDR (scaffold protein involved in DNA repair)
- PEA15 (proliferation and apoptosis adaptor protein 15)
- HCN2 (hyperpolarization activated cyclic nucleotide gated potassium and sodium channel 2)
- BGN (biglycan)
- ERLIN1 (ER lipid raft associated 1)
- CEP72 (centrosomal protein 72)
- ADAMTS8 (ADAM metallopeptidase with thrombospondin type 1 motif 8)
- C6orf47 (chromosome 6 open reading frame 47)
- DTNA (dystrobrevin alpha)
- CHST3 (carbohydrate sulfotransferase 3)
- ADGRE5 (adhesion G protein-coupled receptor E5)
- HAVCR1 (hepatitis A virus cellular receptor 1)
- DPP6 (dipeptidyl peptidase like 6)
